# ASPA

Organism: Homo sapiens
Source: Harmonizome dataset LINCS L1000 CMAP CRISPR Knockout Consensus Signatures
Set type: gene perturbation
Association: gene-gene associations by differential expression of gene A following perturbation of gene B
Measurement: gene expression by L1000 assay

aspartoacylase. This gene encodes an enzyme that catalyzes the conversion of N-acetyl_L-aspartic acid (NAA) to aspartate and acetate. NAA is abundant in the brain where hydrolysis by aspartoacylase is thought to help maintain white matter. This protein is an NAA scavenger in other tissues. Mutations in this gene cause Canavan disease. Alternatively spliced transcript variants have been found for this gene. [provided by RefSeq, Jul 2008] (NCBI Entrez Gene Database, 443)

Increased expression (250):
ADI1, RELB, STEAP1, DEFB1, S100A10, GPRC5A, HOXB6, ALDH1A3, CD99, HOXB7, EFEMP1, IGFBP5, IGFBP2, XIC, SERPINF1, PCOLCE2, SINHCAF, GULP1, PELI2, F13A1, TSPAN8, MME, PLCB1, SERPINB2, KLK11,
PRKCA, RAD23B, MMD, SLC16A1, SERINC5, MGP, CFI, ADA, MOXD1, NUSAP1, PTGER3, PDGFC, NVL, KLK10, SRC, CRYBG1, ODAM, FNBP1, MORC4, NIBAN1, HOXB2, COCH, CASP8, DPP4, CMAHP,
THBS2, ACVR1B, BPGM, CAMK2N1, CRIP1, FXYD2, CARMIL1, COL6A1, CSTA, DIP2C, GFPT2, BAG2, CEMIP, ALDH1A2, ACP3, PLN, WAC, C1orf54, LYZ, ATP2B4, SHTN1, CA12, KMO, CST1, DKK1,
EMP3, CXCL5, VCAM1, SORL1, IL1R1, AK4, FLNA, PRAME, AHNAK2, SYNE3, CSRP3, SLC6A8, R3HDM4, C1QTNF3, DMXL1, CDC42, MEX3D, FBXO28, PRKD1, DPYD, PCSK5, NUDT11, NR0B1, SLC4A4, ANXA3,
AOC1, CCL20, HSD11B1, SCN3A, CYB5A, AP2B1, FGFBP1, CEACAM6, ADCY7, LMNB1, TFDP2, KCTD12, SPOCK1, LTBP1, MPP1, SLC47A1, EIF2S3, TAGLN2, BCL11B, DBN1, MTARC2, PBK, SLC1A1, DEGS1, CLMN,
BPHL, RNASET2, GATA6, PFKP, BCL6, SLC25A46, MAFB, ATXN1, RASSF2, PSMA6, CCL18, HMGCS1, ECM2, CD9, REG1A, MYRF, TNFAIP8, RPS26, C7, TKTL1, CETN2, CDCA4, RANBP9, COBLL1, CST6,
CCN3, MS4A4A, TSPAN6, RESF1, CTSV, GAS7, FBLN1, SULT1C2, CPD, OSBPL8, HSD11B2, ABHD6, HOXC10, TMEM100, HTR2B, MAT2B, ATP5F1C, FADS1, STK17A, CTNNAL1, LEF1, RNF44, AKAP12, ADPRM, MEIS2,
CAV2, SNCAIP, RNF14, BAZ1A, CDC42SE1, ARHGAP32, SERPINA3, TMEM230, P2RY14, RAMP1, PIP5K1A, PITX1, TLCD3A, NELL1, RNF144A, AMACR, KLK8, UCHL1, HOXA10, TNFAIP2, FCER1G, HSD17B4, PAGE4, FDX1, ME2,
LYST, SLC3A1, SIAH2, PTGIS, ACP1, ARRB2, CTSC, LTF, SFRP4, GREB1, SAR1B, GANAB, CHMP2B, AQP9, DCBLD2, CSGALNACT2, NHS, AOC3, PPP2R3C, ANKS1B, TPM2, UBE2E1, ALDH5A1, NPIPA1, COL6A2,
DHRS3, DLAT, RAB20, VCAN, RAP2C, XPO7, DCK, RNF130, DEPTOR, IDS, ZNF532, CDC123, DNTT, TMX4, EAPP, SCNN1A, LIPT1, TLR4, ALDH2, ACLY, ST14, LCP1, APLP2, TRIP12, SEMA3A

Decreased expression (248):
NFKBIE, MAP7, SNAP25, MEF2C, SIK1, KAZN, SLC38A1, MYBPC1, ZBTB38, TNNI2, PHACTR2, TUBA4A, TXNIP, PUF60, CXCL14, NNMT, ENO3, ACTA1, DYNLL1, RHOBTB3, RTN2, CXCL9, HSD17B2, NEFM, ENPP1,
PROM1, AZGP1, IER5, TNNC1, OLFM1, CHGB, BTBD3, PLPP3, MYL1, DLK1, LY6E, TENT5A, CPE, PTPRN2, CYP2J2, TSPO, CKM, RAP2A, TNNT1, DUSP2, ID1, RPS4Y1, TTN, KCNK3, CYP2A6,
KLHL41, SORBS2, SERPINI1, SLC29A1, BASP1, STEAP3, EDNRB, WEE1, SCPEP1, ADGRF5, CAMKK2, MB, DYNC1LI2, SIRT3, IKBKE, RASGRP3, MYLIP, ACTC1, DOCK9, KRT5, AKR1B1, MARCKSL1, WIF1, TSPAN4, GBP1,
DNAJA3, ELF5, PCDH9, CD40, SCRIB, A2M, MYL2, PLK2, SLC16A6, NAV2, SDC2, TCTA, PIN1, HLA-C, LIMCH1, CCDC85B, NTRK2, STMN2, NRIP3, IDO1, SLC43A3, MYOT, HTATIP2, POU2AF1, TPPP3,
FGFR3, PTN, HEY1, SPAG16, LOC283683, BAG1, KRT14, CLU, CYC1, EPS8L2, TNNT3, NDRG2, ACSL5, KRT7, MYH3, GUSB, HCP5, CEP15, IFRD2, TNNI1, SWAP70, RET, JMJD6, KRT17, KCTD14,
PCSK1N, SOX10, TAC1, MYL4, GRIA2, GNA11, ABHD2, CLDN4, PSMB8, PLXNA2, SCGN, NFATC3, ATP5IF1, RIC8A, SEPTIN10, TNNC2, STUB1, BRD2, CHST2, RAB14, SLC25A13, NR1D2, RBFOX1, BRD4, TAP1,
NAP1L4, SPINK2, SNCA, LY75, AKAP1, ORM1, MAP3K5, SMARCC2, MYL11, CD38, PADI2, AQP3, CLDN3, LMNA, IL17B, TTC39A, GSN, BTG1, HLA-F, KEAP1, LEPROT, ZNF274, PIR, SPRY1, ATP8A1,
RND3, TRIM44, TCIM, SOWAHC, MRPL12, SGK1, SNAI2, CXCL12, CXCL13, ACP2, MYH2, DKK3, SKIC2, TPM3, APOD, PCSK1, OXTR, IRX5, TBX2, BCAS1, TALDO1, HRAS, CCN2, USP47, WARS1,
TPD52, MET, SDS, RGS1, GARS1, DNPH1, PLXND1, ARMCX3, PCK2, FARP1, CCND3, AK5, TIMM17B, POLR2L, EIF4G3, TUBB4B, NELFB, HAMP, HMGCS2, CACNA2D2, POLD2, SASH1, HLA-E, MGLL, CXCL11,
MYBPC2, TSPAN12, EFHD1, FMO2, CD36, TRIP6, SLC35D1, TNFRSF14, ENG, FZD10, RNF115, FBXO2, KRT20, DRAP1, DUOX2, SLC75A1, PGBD5, RAPGEF2, MMP9, DNMT1, ACKR3, CCND2, ELAC2

Link: https://ncbi.nlm.nih.gov/gene/443
